Organism: Homo sapiens
Source: Enrichr library LINCS L1000 Chem Pert
Set type: genes differentially expressed after treatment with a drug or compound
Resource: https://clue.io/

Up-regulated or higher (95):
ABCD3, ADH5, ALDOB, AP2S1, AURKA, BAG3, BSPRY, C1orf56, C5, CCL25, CDH3, CENPC, CFAP410, CHST5, CNTN1, COCH, COPS7B, COPS8, CRTAP, CTSS, CTSZ, DAPK1, DBNDD1, DICER1, DPYD,
DUSP26, DVL1, EI24, EML3, EPAS1, ETF1, EXOSC4, FOXC2, FRS3, G6PC2, GADD45A, GM2A, GNG5, GSAP, HSP90B1, IDS, IL12A, IL6ST, ITGB4, JMJD7, JUN, KCNK15, KPNB1, KRT5, LCN2,
MAPRE3, MEAK7, MNAT1, MPC2, NOX1, NPEPL1, NR0B2, NT5C, OCEL1, PDK3, PHGDH, PIP4K2A, PKLR, PNLIPRP1, PODXL, POLG2, POLR3F, PPP1R14B, PRKX, PRX, PSG3, PTMA, QKI, REEP4, RFPL2,
RFX1, RITA1, RPA1, RPA2, RREB1, SERPINB13, SLC29A1, SLC38A7, SMYD3, SOD2, SPINK2, SPPL2B, TGM2, TPM1, TRAM2, UBE3B, UTP25, VEGFA, WSB1, ZNF586

Down-regulated or lower (54):
AAK1, ADM, AMDHD2, ANXA9, AP3S2, APLNR, ARHGAP26, ARID3B, ATP2B1, ATP6V1D, BCAR3, BCAS1, BHMT2, BMP7, BZW1, CAB39, CARMIL1, CASP2, CCDC81, CCL5, CCND3, CDK10, CHN2, CLDN11, CNOT6,
CNOT8, CSTF1, DAG1, DNAH3, DNTTIP2, DRAM1, ECEL1, EID1, EIF4B, EPS8, FGFR2, GFRA2, GNAS, HRH4, HTATSF1, HTR5A, IPO13, LINC00588, MYO10, PCM1, PLEKHM1, PMP22, PPP1R17, PRPF18, PTBP2,
SH3BP5, TOMM70, TRIB1, ZNF821

Gene set: CPC006 H1299 6H-BRD-K41859756-10.0
